NFE2L2 KO MOUSE GSE18344 CREEDSID GENE 1263 DOWN
Mus musculus (genes given as human orthologs), ChEA3 benchmark signatures

Content: genes that go down after a single transcription factor is knocked out, knocked down or overexpressed (GEO study)

Genes (204):
ABCC3 ABHD1 ACOX2 ACSM1 ADGB AGR3 AK7 AKAP14 ANGPTL1 ANXA8 AOX1 APLNR ARSJ BBOF1 BEX2 BMPR1B BNIPL CALCR CAMP CAPSL CCDC122 CCDC181 CCDC40 CCKAR CCL11
CCL20 CD177 CDHR3 CEP70 CERCAM CFAP144P1 CFAP184 CFAP263 CFAP45 CFAP52 CFAP53 CFAP65 CHCHD10 CLCA3P CLDN10 CLEC1B CLEC4D CLEC4E CLIC6 CREG1 CRISPLD2 CSF3R CTXN1 CWC22 CXCL13
CXCL17 CXCL5 CXCR6 CYP1B1 CYP26B1 CYP2S1 CYTL1 DCDC2 DDT DERL3 DEUP1 DNAAF11 DNAH11 DNAH6 DNAI3 DNAJB13 DNALI1 DRC12 DRC9 DYDC2 DYNLRB2 DYNLT4 EAF2 EFCAB10 EFHC1
ELF5 ENKUR ENO4 FABP7 FAM171B FAM216B FAM47E FMO3 FOXJ1 FPR1 GDF15 GDPD3 GGT1 GNB1 GOLT1B GPX2 GRP GSTA3 GSTM1 GSTM2 GSTT1 GSTT2 GZMK H2BP2 HSF4
IGFBP2 IGHG3 IGKC IGLC2 ITPKA IYD KCNJ13 KRT79 LIPH LRAT LRGUK LRRC18 LRRC23 LRRC26 LRRC34 LRRC36 LY6D LYPD2 LYRM4 LYVE1 MAK MEIG1 MMP9 MNS1 MORN2
MORN5 MTCL2 MYCBPAP NEK5 NFE2L2 NME5 NQO1 ODAD2 ODAD3 ODAD4 OLFML2A ORM1 ORM2 OSGIN1 PADI4 PDIA2 PIH1D2 PIR PLA2G4B PON1 PPBP PPIL6 PPP1R36 PTGR1 PXDC1
REEP6 RNF128 RNF208 RPS4XP3 RSPH1 RSPH10B RSPH4A SERPIND1 SIGLEC5 SLC11A1 SLC16A12 SLC40A1 SLC4A4 SLC6A12 SLC7A11 SMIM5 SNCG SNHG11 SOX2 SPA17 SPAG6 SPTSSB STAB2 STK33 STMND1
SUSD2 TEKT1 TEKT4 TEX26 TMEM14C TMEM212 TMEM232 TNFAIP2 TNFRSF13C TNN TOGARAM2 TPPP3 TRIB3 TRIM10 TRIM5 TSACC TSNAXIP1 TSPOAP1 TTC29 TTC39A TXNRD1 UGT1A10 UTS2R VNN1 WNK4
XAF1 XYLB ZMYND10 ZMYND12
